Gene list: MGS1031 Murine C2C12 myotube 36h diff E1A dedifferentiation induction YH47 mutant v control GSE28457
Species: Mus musculus
Database: Enrichr library SysMyo Muscle Gene Sets
Study: GSE28457
Set type: genes differentially expressed in disease samples or models against controls
Resource: http://sys-myo.rhcloud.com/

Up-regulated or higher (68):
- A630072M18Rik (RIKEN cDNA A630072M18 gene)
- Ak4 (adenylate kinase 4)
- Asb13 (ankyrin repeat and SOCS box-containing 13)
- Atad2 (ATPase family, AAA domain containing 2)
- B3galnt1 (UDP-GalNAc:betaGlcNAc beta 1,3-galactosaminyltransferase, polypeptide 1)
- Birc5 (baculoviral IAP repeat-containing 5)
- Ccnb2 (cyclin B2)
- Ccne1 (cyclin E1)
- Ccne2 (cyclin E2)
- Cdc6 (cell division cycle 6)
- Cep192 (centrosomal protein 192)
- Chmp1b2 (charged multivesicular body protein 1B2)
- Crot (carnitine O-octanoyltransferase)
- Dck (deoxycytidine kinase)
- Dctd (dCMP deaminase)
- Dhrs13 (dehydrogenase/reductase 13)
- Dnaaf2 (dynein, axonemal assembly factor 2)
- Donson (downstream neighbor of SON)
- E2f7 (E2F transcription factor 7)
- Elovl4 (ELOVL fatty acid elongase 4)
- Espl1 (extra spindle pole bodies 1, separase)
- Fam171b (family with sequence similarity 171, member B)
- Fam216a (family with sequence similarity 216, member A)
- Fbxo33 (F-box protein 33)
- Fbxo5 (F-box protein 5)
- Fignl1 (fidgetin-like 1)
- Firre (functional intergenic repeating RNA element)
- H2bc18 (H2B clustered histone 18)
- Impdh2-ps (inosine monophosphate dehydrogenase 2, pseudogene)
- Jpt2 (Jupiter microtubule associated homolog 2)
- Lancl2 (LanC (bacterial lantibiotic synthetase component C)-like 2)
- Lbr (lamin B receptor)
- Lig1 (ligase I, DNA, ATP-dependent)
- Ltv1 (LTV1 ribosome biogenesis factor)
- Lxn (latexin)
- Mcm3 (minichromosome maintenance complex component 3)
- Mcm5 (minichromosome maintenance complex component 5)
- Mcm6 (minichromosome maintenance complex component 6)
- Msh2 (mutS homolog 2)
- Myh10 (myosin, heavy polypeptide 10, non-muscle)
- Ncapd2 (non-SMC condensin I complex, subunit D2)
- Nfib (nuclear factor I/B)
- Pacc1 (proton activated chloride channel 1)
- Parp2 (poly (ADP-ribose) polymerase family, member 2)
- Pcolce2 (procollagen C-endopeptidase enhancer 2)
- Pde3b (phosphodiesterase 3B, cGMP-inhibited)
- Pim2 (Pim2, proto-oncogene, serine/threonine kinase)
- Pmp22 (peripheral myelin protein 22)
- Rcc1 (regulator of chromosome condensation 1)
- Setd6 (SET domain containing 6)
- Simc1 (SUMO-interacting motifs containing 1)
- Sipa1 (signal-induced proliferation associated gene 1)
- Slbp (stem-loop binding protein)
- Sptan1 (spectrin alpha, non-erythrocytic 1)
- Ssrp1 (structure specific recognition protein 1)
- Suclg2 (succinate-Coenzyme A ligase, GDP-forming, beta subunit)
- Tcf19 (transcription factor 19)
- Tex30 (testis expressed 30)
- Tipin (timeless interacting protein)
- Tk1 (thymidine kinase 1)
- Top2a (topoisomerase (DNA) II alpha)
- Trim37 (tripartite motif-containing 37)
- Twsg1 (twisted gastrulation BMP signaling modulator 1)
- Uhrf1 (ubiquitin-like, containing PHD and RING finger domains, 1)
- Wdhd1 (WD repeat and HMG-box DNA binding protein 1)
- Ydjc (YdjC homolog (bacterial))
- Zdhhc2 (zinc finger, DHHC domain containing 2)
- Zwilch (zwilch kinetochore protein)
